oxybenzone-6309
Homo sapiens, Harmonizome dataset CMAP Signatures of Differentially Expressed Genes for Small Molecules

Set type: small molecule perturbation
Association: gene-small molecule associations by differential expression of gene following small molecule perturbation
Measurement: gene expression by microarray

Increased expression (98):
SAMD9, ABCA7, VPS33A, HOXB5, PRELID3A, GRM1, GRIN1, PTK6, EGR1, TAF1, MBTPS2, OR2F1, DST, EPHB2, DDN, CDK9, PRICKLE3, KANK1, IL21R, PIK3R5, CCDC88A, COQ7, PARM1, PARP3, FUT2,
HAUS5, PAFAH2, C1S, RANGAP1, RIN1, CTNS, CEACAM3, PRR4, PRDX2, FAAP24, OVGP1, TMEM53, RAB3A, LTC4S, KDM4B, SLC35C1, SCD, RRAGB, CNTFR, EDIL3, SMARCA1, PHLDB1, ARHGEF9, HLA-DPA1, ATP9A,
SDHB, EPS8L1, RREB1, RNASE2, POLR2J4, KIAA0753, SAP30, TMEM131L, UCP2, SNX13, CYP3A5, MXD3, PTPN11, SYMPK, GATA2, MARS1, ENOX1, KRIT1, NT5M, XYLB, FBLN1, MR1, NOVA2, MTCL2, NCAPH2,
GRIK5, HBS1L, UPF3A, CDH6, KIF1A, RBM19, PLCB3, ST6GALNAC4, OVOL2, LSM14B, CEP164, MAP2K2, KMT5A, NMT1, ACVR1B, CRTC1, CD79B, ABI2, PELI2, KCNJ2, CASZ1, NFIB, SCARB1

Decreased expression (99):
- ACTG2 (actin gamma 2, smooth muscle)
- AMT (aminomethyltransferase)
- ANKRD40 (ankyrin repeat domain 40)
- ARHGAP10 (Rho GTPase activating protein 10)
- B4GALNT1 (beta-1,4-N-acetyl-galactosaminyltransferase 1)
- BAHD1 (bromo adjacent homology domain containing 1)
- BEND5 (BEN domain containing 5)
- BEX1 (brain expressed X-linked 1)
- BGLAP (bone gamma-carboxyglutamate protein)
- C1RL (complement C1r subcomponent like)
- CAPN15 (calpain 15)
- CCDC85C (coiled-coil domain containing 85C)
- CDADC1 (cytidine and dCMP deaminase domain containing 1)
- CDC42EP1 (CDC42 effector protein 1)
- CDK3 (cyclin dependent kinase 3)
- CDK5RAP2 (CDK5 regulatory subunit associated protein 2)
- CDKL3 (cyclin dependent kinase like 3)
- CINP (cyclin dependent kinase 2 interacting protein)
- CLN6 (CLN6 transmembrane ER protein)
- CNTNAP1 (contactin associated protein 1)
- CTDP1 (CTD phosphatase 1)
- CTSD (cathepsin D)
- CTSO (cathepsin O)
- DCAF17 (DDB1 and CUL4 associated factor 17)
- DOLPP1 (dolichyldiphosphatase 1)
- ELOVL4 (ELOVL fatty acid elongase 4)
- ELP3 (elongator acetyltransferase complex subunit 3)
- FAM50B (family with sequence similarity 50 member B)
- FANCC (FA complementation group C)
- FBXO46 (F-box protein 46)
- GAL3ST4 (galactose-3-O-sulfotransferase 4)
- GALK1 (galactokinase 1)
- GNG7 (G protein subunit gamma 7)
- GRWD1 (glutamate rich WD repeat containing 1)
- H2BC11 (H2B clustered histone 11)
- H2BC14 (H2B clustered histone 14)
- HCFC1R1 (host cell factor C1 regulator 1)
- HOXC8 (homeobox C8)
- IDI2-AS1 (IDI2 antisense RNA 1)
- IFI35 (interferon induced protein 35)
- IKZF5 (IKAROS family zinc finger 5)
- IL15RA (interleukin 15 receptor subunit alpha)
- ITGB2 (integrin subunit beta 2)
- ITPKC (inositol-trisphosphate 3-kinase C)
- KATNBL1 (katanin regulatory subunit B1 like 1)
- KDM4D (lysine demethylase 4D)
- KIF13B (kinesin family member 13B)
- LIMS2 (LIM zinc finger domain containing 2)
- LMO7 (LIM domain 7)
- LRP3 (LDL receptor related protein 3)
- MFSD11 (major facilitator superfamily domain containing 11)
- MICALL2 (MICAL like 2)
- MNX1 (motor neuron and pancreas homeobox 1)
- MOXD1 (monooxygenase DBH like 1)
- MRPS18C (mitochondrial ribosomal protein S18C)
- MXRA8 (matrix remodeling associated 8)
- NCALD (neurocalcin delta)
- NID2 (nidogen 2)
- NT5C (5', 3'-nucleotidase, cytosolic)
- NT5DC3 (5'-nucleotidase domain containing 3)
- PCDHGB5 (protocadherin gamma subfamily B, 5)
- PHKG2 (phosphorylase kinase catalytic subunit gamma 2)
- PIGL (phosphatidylinositol glycan anchor biosynthesis class L)
- PRMT7 (protein arginine methyltransferase 7)
- PRR15L (proline rich 15 like)
- PRR3 (proline rich 3)
- PUS1 (pseudouridine synthase 1)
- RABL6 (RAB, member RAS oncogene family like 6)
- RHPN1-AS1 (RHPN1 antisense RNA 1)
- RIBC2 (RIB43A domain with coiled-coils 2)
- RNPEPL1 (arginyl aminopeptidase like 1)
- RTL8A (retrotransposon Gag like 8A)
- SAA4 (serum amyloid A4, constitutive)
- SCG2 (secretogranin II)
- SETBP1 (SET binding protein 1)
- SIRT6 (sirtuin 6)
- SLC43A1 (solute carrier family 43 member 1)
- SMG9 (SMG9 nonsense mediated mRNA decay factor)
- SMUG1 (single-strand-selective monofunctional uracil-DNA glycosylase 1)
- SPATA2L (spermatogenesis associated 2 like)
- STIM1 (stromal interaction molecule 1)
- TAF13 (TATA-box binding protein associated factor 13)
- TIAM2 (TIAM Rac1 associated GEF 2)
- TLN1 (talin 1)
- TMEM51 (transmembrane protein 51)
- TOR4A (torsin family 4 member A)
- TRAF6 (TNF receptor associated factor 6)
- TRAPPC14 (trafficking protein particle complex subunit 14)
- TRPM4 (transient receptor potential cation channel subfamily M member 4)
- UGGT2 (UDP-glucose glycoprotein glucosyltransferase 2)
- ULBP2 (UL16 binding protein 2)
- ULK1 (unc-51 like autophagy activating kinase 1)
- WFDC2 (WAP four-disulfide core domain 2)
- ZDHHC18 (zDHHC palmitoyltransferase 18)
- ZNF230 (zinc finger protein 230)
- ZNF282 (zinc finger protein 282)
- ZNF426 (zinc finger protein 426)
- ZNF778 (zinc finger protein 778)
- ZNF862 (zinc finger protein 862)
